# BRD-K27665173_PDGF Receptor Tyrosine Kinase Inhibitor I_PC3_24.0_h_10.0_um

Organism: Homo sapiens
Source: Harmonizome dataset LINCS L1000 CMAP Signatures of Differentially Expressed Genes for Small Molecules
Set type: small molecule perturbation
Association: gene-small molecule associations by differential expression of gene following small molecule perturbation
Measurement: gene expression by L1000 assay

Increased expression (33):
- ADM (adrenomedullin)
- ASNS (asparagine synthetase (glutamine-hydrolyzing))
- BLNK (B cell linker)
- BLVRB (biliverdin reductase B)
- BNIP3 (BCL2 interacting protein 3)
- CARS1 (cysteinyl-tRNA synthetase 1)
- COL4A5 (collagen type IV alpha 5 chain)
- DDIT4 (DNA damage inducible transcript 4)
- EDEM1 (ER degradation enhancing alpha-mannosidase like protein 1)
- FADS1 (fatty acid desaturase 1)
- GJA1 (gap junction protein alpha 1)
- GLRX (glutaredoxin)
- GSDME (gasdermin E)
- H1-2 (H1.2 linker histone, cluster member)
- HLA-DQA1 (major histocompatibility complex, class II, DQ alpha 1)
- KRT16 (keratin 16)
- KRT6B (keratin 6B)
- MMP1 (matrix metallopeptidase 1)
- P4HB (prolyl 4-hydroxylase subunit beta)
- PI3 (peptidase inhibitor 3)
- S100A9 (S100 calcium binding protein A9)
- SFN (stratifin)
- SLC16A3 (solute carrier family 16 member 3)
- SLC2A1 (solute carrier family 2 member 1)
- SLC6A8 (solute carrier family 6 member 8)
- TCTA (T cell leukemia translocation altered)
- TDO2 (tryptophan 2,3-dioxygenase)
- TMEM158 (transmembrane protein 158)
- TMEM45A (transmembrane protein 45A)
- TNFSF10 (TNF superfamily member 10)
- TRIM2 (tripartite motif containing 2)
- VEGFA (vascular endothelial growth factor A)
- ZNF91 (zinc finger protein 91)

Decreased expression (33):
- 1060P11.3
- ACTA2 (actin alpha 2, smooth muscle)
- ALDH1A3 (aldehyde dehydrogenase 1 family member A3)
- CAB39 (calcium binding protein 39)
- CCL21 (C-C motif chemokine ligand 21)
- CDH2 (cadherin 2)
- COMP (cartilage oligomeric matrix protein)
- CRISPLD2 (cysteine rich secretory protein LCCL domain containing 2)
- CSGALNACT1 (chondroitin sulfate N-acetylgalactosaminyltransferase 1)
- CXCL8 (C-X-C motif chemokine ligand 8)
- DLC1 (DLC1 Rho GTPase activating protein)
- DPYSL3 (dihydropyrimidinase like 3)
- G3BP1 (G3BP stress granule assembly factor 1)
- GNG11 (G protein subunit gamma 11)
- HES1 (hes family bHLH transcription factor 1)
- HOXC6 (homeobox C6)
- IGFBP5 (insulin like growth factor binding protein 5)
- KDSR (3-ketodihydrosphingosine reductase)
- LMO2 (LIM domain only 2)
- LYPD1 (LY6/PLAUR domain containing 1)
- MAB21L2 (mab-21 like 2)
- MGP (matrix Gla protein)
- MYH11 (myosin heavy chain 11)
- MYL9 (myosin light chain 9)
- NMI (N-myc and STAT interactor)
- PROM1 (prominin 1)
- PTMA (prothymosin alpha)
- RPS11 (ribosomal protein S11)
- RRP12 (ribosomal RNA processing 12 homolog)
- RRS1 (regulator of ribosome synthesis 1)
- SULF1 (sulfatase 1)
- THBS1 (thrombospondin 1)
- TSPAN8 (tetraspanin 8)
